Organism: Homo sapiens
Source: Enrichr library LINCS L1000 CRISPR KO Consensus Sigs
Set type: genes differentially expressed after knockdown, knockout, mutation or overexpression of the named gene
Resource: https://maayanlab.cloud/sigcom-lincs/#/Download

Up-regulated or higher (247):
ABCA1, ABCG1, ABHD6, ACTG2, ADCY9, ADGRL2, AKAP11, ANKS1A, ANO1, APOLD1, AQP3, ARHGAP25, ARMCX3, ARMCX6, ASAP1, ATP2A2, ATP2A3, BCHE, BEX3, C1QA, C1QB, CAMK2N1, CARD10, CARMIL1, CAV1,
CAV2, CCDC86, CCL13, CCL18, CCL19, CCNB1, CCNF, CD14, CD163, CD209, CD40, CD63, CD93, CENPE, CFD, CKB, CLU, COL15A1, COL4A1, COL4A5, CPE, CPS1, CREG1, CRIP1, CRK,
CRTC3, CSF1R, CSF2RB, CTR9, CTSB, CTSW, CXCL10, CXCL13, CXCL9, CYB561, CYP26B1, DAPK1, DCBLD2, DEFB1, DHRS2, DKK1, DMD, DUSP3, DVL3, EDNRB, EFHD2, EGR2, EIF3B, EIF4G1, ENPP2,
EPB41L4B, ERBIN, EZR, F13A1, F2R, F2RL1, FOXF1, FUCA1, GATA2, GATM, GDF15, GNAS, GNG11, GOLM1, GPR37, GRB14, GSTA1, GTSE1, HACD3, HEATR1, HEXB, HLF, HNMT, HOMER1, HOXA10,
HOXB7, HOXC6, HSPB8, IGF2BP3, IGFBP1, IL32, IL6ST, IQGAP2, ISG15, KCTD12, KDM3A, KLHL21, KLRK1, KRT17, KRT19, KRT23, LAP3, LEPROTL1, LGALS1, LMO2, LONP2, LPP, LYZ, MAGEA1, MAGEA12,
MAGEA3, MAGEA6, MAMLD1, MAN2A1, MAOB, MAP4K1, MCAM, MEF2C, MEIS2, MERTK, MICALL1, MLYCD, MMP1, MMP2, MOAP1, MOB1A, MPZL2, MRPS28, MSX1, MT2A, MTUS1, MXI1, MXRA7, MYD88, MYH11,
NAIP, NCOA3, NFATC3, NIT1, NKX3-1, NR2F2, NRP1, OSMR, PAFAH1B1, PALLD, PAX5, PBK, PCDH17, PDE2A, PDE8B, PDP1, PFKP, PGAM1, PGF, PHLDA1, PIK3R4, PIP, PIP4K2A, PJA2, PLA1A,
PLEKHA1, PLTP, PMP22, PNMA1, PRKCB, PUDP, RASSF2, REEP1, RGL1, RGS13, RGS5, RHOBTB3, RIOX2, RNASE1, RPIA, RPS6KA5, RUNX3, RXYLT1, S100A4, SCARB1, SDHB, SELENOP, SELL, SERPINB9, SH3BGRL,
SHROOM2, SHTN1, SKAP2, SLC24A3, SLC35E1, SLC6A8, SMTN, SNX11, SNX7, SPARCL1, SPRR1B, SRC, SSX1, STAB1, STARD13, STC1, SUB1, SVIL, SYCP2, SYNM, TBL1X, TFPI, TGFBR3, TGM2, TIMP1,
TMBIM4, TMBIM6, TMCC1, TNC, TNFRSF10B, TPM4, TRIB3, TSC22D2, TYROBP, UBE2G2, UFL1, UGT2B15, UPK1B, VWF, WASL, WDFY3, WDR37, WWTR1, ZBTB35, ZC3HAV1, ZMAT3, ZNF395

Down-regulated or lower (246):
ACAA2, ADD3, AGTR1, AK1, AKAP12, AKR1C1, ALOX5, ANOS1, AOC1, ARG1, ASNS, ASPN, ATF3, ATP11B, AZU1, BAMBI, BCAT1, BCL2A1, BEX1, BGN, BMP2, BUD31, C5AR1, CACNA2D2, CADM1,
CCN2, CCNB2, CD320, CD38, CD55, CD9, CDC42EP3, CDH2, CDT1, CEMIP, CENPU, CFB, CHAC1, CHEK1, CHI3L1, CHIC2, CHST2, CKAP4, CLEC11A, CLIC5, COL10A1, COL11A1, COL2A1, COL5A2, COL9A3,
COLEC12, COMP, CTSE, CXCL1, CXCL14, CXCL2, CXCL3, CXCL8, CYBRD1, CYP1B1, DDIT4, DDX3Y, DHCR24, DKK3, DMTF1, DNAJB2, DNM1L, DNTT, DPEP1, ECM1, ECM2, EFHC1, EIF1AY, EIF4EBP1, ELANE,
EPYC, ERP29, FABP4, FAP, FGF1, FGFR4, FKBP10, FLOT1, G0S2, GADD45B, GAP43, GAPDH, GJA1, GPC4, GSTP1, HBD, HEBP1, HEPH, HES1, HIRA, HLA-B, HP, HSPA1A, ID1, ID3,
IFRD1, IFT20, IGFBP6, IGLL1, INAVA, INHBA, INPP4B, INPP5F, IVNS1ABP, KANK1, KDM5D, KLHL9, KRT15, LCN2, LGALS3BP, LGR5, LOX, LPL, LRP4, LRRC17, LTA4H, LTF, LXN, LYPD1, LZTFL1,
MAL, MCUR1, MDFIC, MDK, MEOX2, MIA, MME, MRPL12, MTF2, MYB, MYH10, MZB1, NAMPT, NEDD9, NEFH, NEFM, NFIL3, NID2, NKX2-1, NOX4, NQO1, NR2C1, NRIP3, NRXN3, NUAK1,
OBSL1, OGDHL, OGN, OLR1, ORC4, OSBPL9, PANK2, PCK1, PCNA, PCOLCE, PCOLCE2, PCSK1N, PDAP1, PDGFRL, PDIA3, PDZK1IP1, PHGDH, PIM1, PLS3, PPOX, PRKAR2B, PRKCI, PRTN3, PTN, PTPRD,
PTX3, PVALB, RAB13, RAG1, RAI14, RALA, RBM34, RBP4, RCAN1, RELN, RET, RFC5, RFX5, RGCC, RNASE2, RPS4Y1, RTN1, S100A9, SCG5, SDC1, SELENOW, SERPINE2, SFRP4, SFTPA2, SFTPD,
SINHCAF, SIRT5, SLC1A4, SLC4A4, SLPI, SMYD2, SNCA, SOCS2, SPARC, SPOCK1, SPON1, SPRED2, SSBP2, ST18, SV2A, TAF15, TAGLN, TFDP2, TGFBI, THBS1, THBS2, TIMP4, TKT, TM4SF1, TMED9,
TMEM230, TNFRSF11B, TNIP1, TP53I3, TPPP3, TREM1, TRIM2, TUBB2A, TUBB2B, TXNDC9, UCHL1, VDR, VLDLR, VPREB1, WIF1, XBP1, ZDHHC11, ZIC1, ZNF140, ZNF423, ZSCAN18

Gene set: PLK4
